Organism: Homo sapiens
Source: Enrichr library LINCS L1000 Chem Pert
Set type: genes differentially expressed after treatment with a drug or compound
Resource: https://clue.io/

Up-regulated or higher (21):
- AKAP8 (A-kinase anchoring protein 8)
- KANSL1L (KAT8 regulatory NSL complex subunit 1 like)
- ANGPT2 (angiopoietin 2)
- CD55 (CD55 molecule (Cromer blood group))
- FOXG1 (forkhead box G1)
- BABAM2 (BRISC and BRCA1 A complex member 2)
- EVA1B (eva-1 homolog B)
- ADGRE5 (adhesion G protein-coupled receptor E5)
- BNC2 (basonuclin zinc finger protein 2)
- BLOC1S1 (biogenesis of lysosomal organelles complex 1 subunit 1)
- GYS1 (glycogen synthase 1)
- PWP1 (PWP1 homolog, endonuclein)
- ZNF862 (zinc finger protein 862)
- HESX1 (HESX homeobox 1)
- ADAP2 (ArfGAP with dual PH domains 2)
- HNRNPH2 (heterogeneous nuclear ribonucleoprotein H2)
- ADGRB3 (adhesion G protein-coupled receptor B3)
- GPATCH8 (G-patch domain containing 8)
- CAPRIN2 (caprin family member 2)
- GREM2 (gremlin 2, DAN family BMP antagonist)
- CALY (calcyon neuron specific vesicular protein)

Down-regulated or lower (19):
ATP1B1 CALU CDC16 CDC42 EDA2R FAH HYOU1 IL22RA1 MCUR1 NENF NOX4 NTRK2 NUP88 PDE4DIP PPFIBP2 PPIA RFC2 TAFAZZIN TCFL5

Gene list: CPC012 VCAP 24H-BRD-A16581344-10.0
